Organism: Homo sapiens
Source: Enrichr library LINCS L1000 Chem Pert
Set type: genes differentially expressed after treatment with a drug or compound
Resource: https://clue.io/

Up-regulated or higher (25):
ABL1, ADH5, ARHGAP28, BATF, CA12, CACYBP, CBFA2T2, CFAP45, CHRDL1, CLEC16A, CLPX, CLTA, COIL, CR2, DHRS12, DLGAP1, DLGAP4, DSG2, EP400, HNRNPH2, IGFBP1, KIF5B, MVB12B, NAXD, RAP1GAP

Down-regulated or lower (5):
- ADM (adrenomedullin)
- ATP7A (ATPase copper transporting alpha)
- BCLAF1 (BCL2 associated transcription factor 1)
- HAVCR1 (hepatitis A virus cellular receptor 1)
- MRPS2 (mitochondrial ribosomal protein S2)

Gene set: CPC001 PC3 24H-u 18666a-10.0
